Silenced gene: NOP58
Species: Homo sapiens
Database: CM4AI KOLF21J CRISPRi Gene Perturbation Atlas, Harmonizome

Up-regulated genes (85):
- ASIC2 (acid sensing ion channel subunit 2)
- ATP5MC3 (ATP synthase membrane subunit c locus 3)
- BCL2L12 (BCL2 like 12)
- CANX (calnexin)
- CBX1 (chromobox 1)
- CMTM6 (CKLF like MARVEL transmembrane domain containing 6)
- CSTB (cystatin B)
- CWC27 (CWC27 spliceosome associated cyclophilin)
- CXADR (CXADR cell adhesion molecule)
- DAB1 (DAB adaptor protein 1)
- DDOST (dolichyl-diphosphooligosaccharide--protein glycosyltransferase non-catalytic subunit)
- DDX39B (DExD-box helicase 39B)
- DPPA4 (developmental pluripotency associated 4)
- ECHDC1 (ethylmalonyl-CoA decarboxylase 1)
- ECI2 (enoyl-CoA delta isomerase 2)
- EHMT1 (euchromatic histone lysine methyltransferase 1)
- EIF3L (eukaryotic translation initiation factor 3 subunit L)
- EML4 (EMAP like 4)
- ESF1 (ESF1 nucleolar pre-rRNA processing protein)
- EXOC6B (exocyst complex component 6B)
- FBXL7 (F-box and leucine rich repeat protein 7)
- GLG1 (golgi glycoprotein 1)
- GPC6 (glypican 6)
- GPM6A (glycoprotein M6A)
- H2AZ2 (H2A.Z variant histone 2)
- HK1 (hexokinase 1)
- HMGB2 (high mobility group box 2)
- HMGN3 (high mobility group nucleosomal binding domain 3)
- HSPE1 (heat shock protein family E (Hsp10) member 1)
- IQGAP2 (IQ motif containing GTPase activating protein 2)
- KCNT2 (potassium sodium-activated channel subfamily T member 2)
- KIAA0825 (KIAA0825)
- KRT10 (keratin 10)
- KRT18 (keratin 18)
- LIN28B (lin-28 RNA binding posttranscriptional regulator B)
- LRPPRC (leucine rich pentatricopeptide repeat containing)
- LSM7 (LSM7 homolog, U6 small nuclear RNA and mRNA degradation associated)
- MAPK8 (mitogen-activated protein kinase 8)
- MRPL47 (mitochondrial ribosomal protein L47)
- MRPS6 (mitochondrial ribosomal protein S6)
- N4BP2L2 (NEDD4 binding protein 2 like 2)
- NACA (nascent polypeptide associated complex subunit alpha)
- NPEPPS (aminopeptidase puromycin sensitive)
- NRXN3 (neurexin 3)
- NSRP1 (nuclear speckle splicing regulatory protein 1)
- OCIAD2 (OCIA domain containing 2)
- PCDH11X (protocadherin 11 X-linked)
- PDIA4 (protein disulfide isomerase family A member 4)
- PFDN2 (prefoldin subunit 2)
- PPP1R35 (protein phosphatase 1 regulatory subunit 35)
- PRMT1 (protein arginine methyltransferase 1)
- PSMB5 (proteasome 20S subunit beta 5)
- PSMD11 (proteasome 26S subunit, non-ATPase 11)
- PTP4A2 (protein tyrosine phosphatase 4A2)
- PUM2 (pumilio RNA binding family member 2)
- R3HDM2 (R3H domain containing 2)
- RANBP1 (RAN binding protein 1)
- RBFOX1 (RNA binding fox-1 homolog 1)
- RPL22L1 (ribosomal protein L22 like 1)
- RPL9 (ribosomal protein L9)
- RPS3A (ribosomal protein S3A)
- RTN3 (reticulon 3)
- RYR2 (ryanodine receptor 2)
- SF3B5 (splicing factor 3b subunit 5)
- SIPA1L1 (signal induced proliferation associated 1 like 1)
- SKP1 (S-phase kinase associated protein 1)
- SMIM26 (small integral membrane protein 26)
- SPCS2 (signal peptidase complex subunit 2)
- SSU72 (SSU72 homolog, RNA polymerase II CTD phosphatase)
- STRBP (spermatid perinuclear RNA binding protein)
- SURF4 (surfeit 4)
- TBC1D8 (TBC1 domain family member 8)
- TERF1 (telomeric repeat binding factor 1)
- TMEM183A (transmembrane protein 183A)
- TOMM22 (translocase of outer mitochondrial membrane 22)
- UBB (ubiquitin B)
- UBC (ubiquitin C)
- UBE2V1 (ubiquitin conjugating enzyme E2 V1)
- UGP2 (UDP-glucose pyrophosphorylase 2)
- UST (uronyl 2-sulfotransferase)
- VASH2 (vasohibin 2)
- XPOT (exportin for tRNA)
- YWHAQ (tyrosine 3-monooxygenase/tryptophan 5-monooxygenase activation protein theta)
- ZNF462 (zinc finger protein 462)
- ZNF589 (zinc finger protein 589)
